Set: LJP006 HA1E 24H-WZ-4-145-3.33
Species: Homo sapiens
Database: Enrichr library LINCS L1000 Chem Pert
Set type: genes differentially expressed after treatment with a drug or compound
Resource: https://clue.io/

Up-regulated or higher (127):
- ABHD4 (abhydrolase domain containing 4, N-acyl phospholipase B)
- ACTC1 (actin alpha cardiac muscle 1)
- ACTG2 (actin gamma 2, smooth muscle)
- ANGPTL2 (angiopoietin like 2)
- AQP3 (aquaporin 3 (Gill blood group))
- ARID5B (AT-rich interaction domain 5B)
- ARMCX1 (armadillo repeat containing X-linked 1)
- BCL6 (BCL6 transcription repressor)
- BLVRB (biliverdin reductase B)
- BST2 (bone marrow stromal cell antigen 2)
- C14orf132 (chromosome 14 open reading frame 132)
- C1S (complement C1s)
- CCL5 (C-C motif chemokine ligand 5)
- CCN5 (cellular communication network factor 5)
- CDKN1A (cyclin dependent kinase inhibitor 1A)
- CDKN1B (cyclin dependent kinase inhibitor 1B)
- CEBPD (CCAAT enhancer binding protein delta)
- CFD (complement factor D)
- CITED2 (Cbp/p300 interacting transactivator with ED-rich tail 2)
- CNN1 (calponin 1)
- CTSA (cathepsin A)
- CTSK (cathepsin K)
- DDX3Y (DEAD-box helicase 3 Y-linked)
- DDX60 (DExD/H-box helicase 60)
- DEPP1 (DEPP autophagy regulator 1)
- ECH1 (enoyl-CoA hydratase 1)
- EIF1AY (eukaryotic translation initiation factor 1A Y-linked)
- FABP4 (fatty acid binding protein 4)
- FGFR2 (fibroblast growth factor receptor 2)
- FGG (fibrinogen gamma chain)
- FHL1 (four and a half LIM domains 1)
- FOXN3 (forkhead box N3)
- FOXO4 (forkhead box O4)
- FRY (FRY microtubule binding protein)
- GABARAPL1 (GABA type A receptor associated protein like 1)
- GADD45B (growth arrest and DNA damage inducible beta)
- GARRE1 (granule associated Rac and RHOG effector 1)
- GAS1 (growth arrest specific 1)
- GLUL (glutamate-ammonia ligase)
- GPC1 (glypican 1)
- GPNMB (glycoprotein nmb)
- GRN (granulin precursor)
- GSN (gelsolin)
- HERC5 (HECT and RLD domain containing E3 ubiquitin protein ligase 5)
- HERC6 (HECT and RLD domain containing E3 ubiquitin protein ligase family member 6)
- HSPB8 (heat shock protein family B (small) member 8)
- ICAM1 (intercellular adhesion molecule 1)
- IFI27 (interferon alpha inducible protein 27)
- IFI35 (interferon induced protein 35)
- IFI44 (interferon induced protein 44)
- IFI44L (interferon induced protein 44 like)
- IFI6 (interferon alpha inducible protein 6)
- IFIH1 (interferon induced with helicase C domain 1)
- IFIT1 (interferon induced protein with tetratricopeptide repeats 1)
- IFIT3 (interferon induced protein with tetratricopeptide repeats 3)
- IFITM1 (interferon induced transmembrane protein 1)
- IFITM2 (interferon induced transmembrane protein 2)
- IFITM3 (interferon induced transmembrane protein 3)
- IMPA2 (inositol monophosphatase 2)
- INPP4B (inositol polyphosphate-4-phosphatase type II B)
- IRF9 (interferon regulatory factor 9)
- IRS2 (insulin receptor substrate 2)
- ISG15 (ISG15 ubiquitin like modifier)
- ITGBL1 (integrin subunit beta like 1)
- KDM5D (lysine demethylase 5D)
- KLHL24 (kelch like family member 24)
- KRT18 (keratin 18)
- LIMCH1 (LIM and calponin homology domains 1)
- LMOD1 (leiomodin 1)
- MICB (MHC class I polypeptide-related sequence B)
- MN1 (MN1 proto-oncogene, transcriptional regulator)
- MSMB (microseminoprotein beta)
- MX1 (MX dynamin like GTPase 1)
- MX2 (MX dynamin like GTPase 2)
- N4BP2L1 (NEDD4 binding protein 2 like 1)
- NEBL (nebulette)
- NREP (neuronal regeneration related protein)
- NUAK1 (NUAK family kinase 1)
- NUPR1 (nuclear protein 1, transcriptional regulator)
- OAS1 (2'-5'-oligoadenylate synthetase 1)
- OAS2 (2'-5'-oligoadenylate synthetase 2)
- OAS3 (2'-5'-oligoadenylate synthetase 3)
- ORAI3 (ORAI calcium release-activated calcium modulator 3)
- PAPSS2 (3'-phosphoadenosine 5'-phosphosulfate synthase 2)
- PBXIP1 (PBX homeobox interacting protein 1)
- PDLIM3 (PDZ and LIM domain 3)
- PHYH (phytanoyl-CoA 2-hydroxylase)
- PIEZO2 (piezo type mechanosensitive ion channel component 2)
- PIM1 (Pim-1 proto-oncogene, serine/threonine kinase)
- PKD2 (polycystin 2, transient receptor potential cation channel)
- PLAAT3 (phospholipase A and acyltransferase 3)
- PLIN2 (perilipin 2)
- PLSCR1 (phospholipid scramblase 1)
- PPP1R3C (protein phosphatase 1 regulatory subunit 3C)
- PROS1 (protein S)
- PRUNE2 (prune homolog 2 with BCH domain)
- PSMB8 (proteasome 20S subunit beta 8)
- PSMB9 (proteasome 20S subunit beta 9)
- PTGIS (prostaglandin I2 synthase)
- RARRES2 (retinoic acid receptor responder 2)
- RRAGD (Ras related GTP binding D)
- RSAD2 (radical S-adenosyl methionine domain containing 2)
- RTN2 (reticulon 2)
- S100A7 (S100 calcium binding protein A7)
- S100A9 (S100 calcium binding protein A9)
- SCNN1A (sodium channel epithelial 1 subunit alpha)
- SH3BGRL (SH3 domain binding glutamate rich protein like)
- SLC16A6 (solute carrier family 16 member 6)
- SLC2A3 (solute carrier family 2 member 3)
- SLC38A2 (solute carrier family 38 member 2)
- SLC46A3 (solute carrier family 46 member 3)
- SLC6A8 (solute carrier family 6 member 8)
- SLPI (secretory leukocyte peptidase inhibitor)
- SMCO4 (single-pass membrane protein with coiled-coil domains 4)
- STAT1 (signal transducer and activator of transcription 1)
- SULF1 (sulfatase 1)
- TAP1 (transporter 1, ATP binding cassette subfamily B member)
- THBS2 (thrombospondin 2)
- TP53 (tumor protein p53)
- TPD52L1 (TPD52 like 1)
- TPM2 (tropomyosin 2)
- TPP1 (tripeptidyl peptidase 1)
- TRIM22 (tripartite motif containing 22)
- UBE2L6 (ubiquitin conjugating enzyme E2 L6)
- USP18 (ubiquitin specific peptidase 18)
- VAT1 (vesicle amine transport 1)
- XAF1 (XIAP associated factor 1)

Down-regulated or lower (85):
CCND1, UCHL3, ADAM28, ARHGDIB, CXCL1, TGFBR2, HNRNPH1, CXCL8, SUB1, CKS2, CXCL14, ABCE1, TFPI2, MYO10, STC1, SST, NT5E, LAMB1, HLA-DRA, EIF5A, MT1E, PLAT, PDGFC, HOMER2, TMEM100,
SOX9, RIOX2, FOSL1, TGFBI, MT1X, DDIT4, STK17A, PDGFA, C1QBP, XIST, TM4SF1, MT1H, DKK1, NME1, MALL, FJX1, BOP1, CCNB2, DLC1, HIGD1A, JUN, ZNF593, PHLDA1, NOP16, BNIP3,
HES1, NRP1, TXNDC9, CD44, IER3, UAP1, PUS7, MT1G, TGFA, FABP5, RHOC, TNC, SLC35F2, IGFBP5, UPK1B, ITGA6, PLOD2, YWHAE, MRPL42, CCT6A, EMP1, TFF3, MOK, PLAU, SLIRP,
MT1F, CD320, FAM162A, ESR1, EGR1, MYCBP, HBEGF, MMP9, RRS1, F3
